Organism: Homo sapiens
Source: Harmonizome dataset CMAP Signatures of Differentially Expressed Genes for Small Molecules
Set type: small molecule perturbation
Association: gene-small molecule associations by differential expression of gene following small molecule perturbation
Measurement: gene expression by microarray

Increased expression (97):
ABHD2 ALDH1B1 APC2 ARHGAP44 ARID4B AZGP1 B4GALT6 B9D2 BCAR3 BMP8B BTF3P11 CADM3 CCDC181 CCSER2 CDS2 CGA CNNM1 CRTC1 CTNND1 CYP2C9 DCN DGCR5 DICER1 DMWD DNAJC28
DPY19L1 EHD1 EXTL3 EZH1 FAM182B FASTKD4 FCMR FLJ11292 FOXD1 GABRB2 GATA2 GJA4 GNG4 GUK1 GYPB HDAC11 HSPA2 HTR1B ISL1 L3MBTL1 LIG3 MDM2 MRTFB MYL11 NCKAP1L
NDST1 NRP1 NXPE3 OR1A1 PAX2 PBXIP1 PCDH17 PKP3 PLA2G4C PRB3 PROM1 PTBP3 PVR RAB3IL1 REC8 RUFY3 RUNDC3A SALL2 SCG5 SFRP5 SIDT2 SLC16A3 SLC35C1 SLC4A8 SP1
SPTB SRD5A2 SRPK2 SSX3 ST3GAL4 ST6GALNAC2 STS TAPT1 TAT TCF7L2 TM4SF5 TNC TNFRSF12A TNFRSF13B TNK2 TRIM3 TRPC6 WNT16 XRCC6 ZER1 ZFTRAF1 ZSCAN2

Decreased expression (98):
- CDADC1 (cytidine and dCMP deaminase domain containing 1)
- ZDHHC18 (zDHHC palmitoyltransferase 18)
- IFNA14 (interferon alpha 14)
- PODNL1 (podocan like 1)
- UNC119 (unc-119 lipid binding chaperone)
- TBX19 (T-box transcription factor 19)
- GJA1 (gap junction protein alpha 1)
- NXF2 (nuclear RNA export factor 2)
- MINDY1 (MINDY lysine 48 deubiquitinase 1)
- GABRA2 (gamma-aminobutyric acid type A receptor subunit alpha2)
- PRAF2 (PRA1 domain family member 2)
- DHRS11 (dehydrogenase/reductase 11)
- PIK3C2B (phosphatidylinositol-4-phosphate 3-kinase catalytic subunit type 2 beta)
- PYGB (glycogen phosphorylase B)
- LOC100287590
- CD70 (CD70 molecule)
- INO80D (INO80 complex subunit D)
- TNS2 (tensin 2)
- LILRB4 (leukocyte immunoglobulin like receptor B4)
- BTBD18 (BTB domain containing 18)
- RIGI (RNA sensor RIG-I)
- IFT140 (intraflagellar transport 140)
- CYP27B1 (cytochrome P450 family 27 subfamily B member 1)
- SLC16A6 (solute carrier family 16 member 6)
- PLCB3 (phospholipase C beta 3)
- CCRL2 (C-C motif chemokine receptor like 2)
- EFNA3 (ephrin A3)
- NNAT (neuronatin)
- MMP9 (matrix metallopeptidase 9)
- MYBPH (myosin binding protein H)
- MTMR12 (myotubularin related protein 12)
- TEDC2 (tubulin epsilon and delta complex 2)
- LSM14B (LSM family member 14B)
- RAB33B (RAB33B, member RAS oncogene family)
- TBC1D17 (TBC1 domain family member 17)
- CPPED1 (calcineurin like phosphoesterase domain containing 1)
- AXIN1 (axin 1)
- CRYL1 (crystallin lambda 1)
- KRT81 (keratin 81)
- DHX57 (DExH-box helicase 57)
- TAB1 (TGF-beta activated kinase 1 (MAP3K7) binding protein 1)
- RNF121 (ring finger protein 121)
- PTCD2 (pentatricopeptide repeat domain 2)
- H1-6 (H1.6 linker histone, cluster member)
- FANCC (FA complementation group C)
- TESPA1 (thymocyte expressed, positive selection associated 1)
- ACADS (acyl-CoA dehydrogenase short chain)
- METTL2B (methyltransferase 2B, tRNA N3-cytidine)
- H3C2 (H3 clustered histone 2)
- GTF3C5 (general transcription factor IIIC subunit 5)
- SCUBE3 (signal peptide, CUB domain and EGF like domain containing 3)
- RAB3A (RAB3A, member RAS oncogene family)
- RNF25 (ring finger protein 25)
- LPAR6 (lysophosphatidic acid receptor 6)
- SPTLC3 (serine palmitoyltransferase long chain base subunit 3)
- DSPP (dentin sialophosphoprotein)
- CD9 (CD9 molecule)
- CDON (cell adhesion associated, oncogene regulated)
- CDH8 (cadherin 8)
- TTLL1 (TTL family tubulin polyglutamylase complex subunit L1)
- LIG4 (DNA ligase 4)
- C5 (complement C5)
- FBXL7 (F-box and leucine rich repeat protein 7)
- INHBE (inhibin subunit beta E)
- MLPH (melanophilin)
- CTRL (chymotrypsin like)
- TNFRSF14 (TNF receptor superfamily member 14)
- ZNF254 (zinc finger protein 254)
- UPB1 (beta-ureidopropionase 1)
- RPAP1 (RNA polymerase II associated protein 1)
- ZNF862 (zinc finger protein 862)
- TEC (tec protein tyrosine kinase)
- H2BC10 (H2B clustered histone 10)
- GAA (alpha glucosidase)
- VEGFB (vascular endothelial growth factor B)
- FCHO1 (FCH and mu domain containing endocytic adaptor 1)
- ADA2 (adenosine deaminase 2)
- GATB (glutamyl-tRNA amidotransferase subunit B)
- PKIG (cAMP-dependent protein kinase inhibitor gamma)
- CDH10 (cadherin 10)
- ASB7 (ankyrin repeat and SOCS box containing 7)
- TCTA (T cell leukemia translocation altered)
- PIAS3 (protein inhibitor of activated STAT 3)
- NT5DC3 (5'-nucleotidase domain containing 3)
- FZD7 (frizzled class receptor 7)
- TESK1 (testis associated actin remodelling kinase 1)
- CDR2L (cerebellar degeneration related protein 2 like)
- OPRPN (opiorphin prepropeptide)
- TRIM45 (tripartite motif containing 45)
- HPSE (heparanase)
- EGR2 (early growth response 2)
- CABP2 (calcium binding protein 2)
- SLC10A3 (solute carrier family 10 member 3)
- OCEL1 (occludin/ELL domain containing 1)
- DEPTOR (DEP domain containing MTOR interacting protein)
- CCDC106 (coiled-coil domain containing 106)
- FRMPD1 (FERM and PDZ domain containing 1)
- SLC2A6 (solute carrier family 2 member 6)

Gene set: sulfaquinoxaline-2528
